Gene set: BRD-K66879977
Species: Homo sapiens
Database: Harmonizome dataset LINCS L1000 CMAP Chemical Perturbation Consensus Signatures
Set type: small molecule perturbation
Association: gene-small molecule associations by differential expression of gene following small molecule perturbation
Measurement: gene expression by L1000 assay

Increased expression (238):
RNF31, ITSN1, BLTP2, PGLS, ATP13A2, RPL13, ITIH5, IQCE, LIG1, LGALS3BP, LIMK1, KDELR1, PPP2R1A, KIF5C, MYH7B, RAB3B, ZYX, MRPL12, IFT22, RPS2, MEGF8, EIF3G, MYBL2, BICRA, TRAPPC10,
ARHGAP44, GUCY2C, TUBB2A, SMG6, FUT6, FOSB, ERICH1, ABCA3, EEF1A2, PRICKLE3, AKAP12, AP3B2, INA, LEFTY1, GPA33, SLC35C1, CHGA, TRRAP, PELP1, LRFN3, FDXR, CYP26B1, VPS13D, MISP, PGAP1,
MSH6, CLDN9, CCDC22, SENP3, GTF3C5, NHLH2, APEH, RRAD, VEGFB, KCNK3, FLOT2, PITPNA, CYTH2, LIPE, SNX17, ANXA6, RASL10A, CEP68, KDM1A, HMHB1, TTC19, SEMA4G, ZNF324B, PEX6, NRXN2,
MMS19, AHNAK2, HNRNPUL2, GPR35, EPHA1, EEF2, TBC1D16, AURKB, IMPDH2, POLG, CBFA2T3, MDN1, ASTN2, PCYOX1, MAP3K9, ACTA2, ALMS1, MLEC, FANCA, BST2, POU5F1P3, WNT4, PITPNM1, SEMA4F, MUC2,
PAK4, BAX, ERAL1, DDAH2, KCTD15, NACC2, DHX34, FASTKD4, CHGB, GPI, TNK1, CLIP2, TAF6L, ACTL6B, EIF5A, ALDOC, FUT3, CHPF2, PLOD3, FAT2, SPHK2, UGT2B17, ERI3, PIP4K2B, AOC1,
ARHGEF18, STARD7, RPS6, BRMS1, CIZ1, NUDC, ELK1, CCR6, FLNA, CSNK2B, CDHR2, DDX56, TP53, BFSP1, EPS8L3, ARPC1B, JPT1, CDC42EP4, PBX2P1, SLC38A12, CAMKMT, ETFB, CDT1, RHOB, ARF5,
TRIM16, TUBB4B, FOXL2, ECHS1, BAK1, DAG1, TAOK2, EML2, LAMP3, TCEA2, GABBR2, NADSYN1, SNN, IVL, TRIM28, VAX2, MVP, CELSR2, CAD, TUBB3, TP73, SLC67A1, CDK9, TERT, PACS2,
SPACA9, SCAF11, AATF, BLMH, WDR4, PPP1R17, PKM, NDUFA10, PRKD2, CELSR3, PGS1, CNOT3, HROB, TGM2, MGAT4B, TOP6BL, ZMYM3, PIGZ, ATOH1, EPS8L2, COG4, NRL, APC2, RPL29, CDK16,
NDRG4, TRIP10, LMNB1, DNAH2, RUVBL2, TRPV2, GPR37L1, CCDC68, CUEDC2, EHMT2, DALRD3, SFMBT1, MAPK8IP1, PCBD1, ABCF2, AGPAT2, BIRC5, PRMT1, ADH7, C14orf93, AGBL5, HNRNPU, IL22, MARCKSL1, KCND1,
SUPT16H, STAT3, SYMPK, AKAP1, PLCH2, HR, HECTD3, EIF4A1, SCARB1, FOXK2, WDR1, TTC39A, CS

Decreased expression (210):
SLC11A2, LGALS8, RPS15A, RGS2, PDK1, KIF26B, ABI3BP, PTPN22, EEF1AKMT3, RBX1, MS4A2, COL8A2, ATP4B, MAGOHB, ANKRD28, PROZ, BCL2A1, TPM1, UNC5C, NDUFA6, NOP10, GALK2, GTF2A2, STRAP, CD2,
DERA, ATP6V1E1, IGHMBP2, DYNC1I1, NDUFA1, RAMP1, SEC61B, RGS13, PYCR1, DTWD1, CBLIF, LIPF, CD8A, GSAP, COXFA4, NPL, SSX7, POU2F3, CSF3R, ATP5MG, PHOX2A, ARHGEF26, SMIM14, MED21, G6PC2,
EMC7, TM6SF1, SNRPA1, MAP3K8, COMMD3, BIRC3, ODAD2, SEMA3A, TNFAIP2, SLC12A1, EYA1, MORF4L1, ZNF484, ENY2, CRELD2, FDFT1, CD68, GPATCH2L, LSM3, NKX2-2, PRPF18, MINDY1, STEAP1, PTS, KLRK1,
KLRD1, KCNA2, STK32B, AQP9, ARGLU1, AMPD1, TMOD2, NR3C1, DHRS7, PTGS2, SLC25A17, TMCO1, LDOC1, CD8B, ME1, APOOL, ITK, STAT4, GLRX2, MCUB, UQCR11, TLR1, BARX1, MTHFD2L, EI24,
GNMT, COL2A1, RELB, DNASE2B, USP15, OLAH, PMFBP1, COX7B, UBE2B, KERA, EML3, LRPAP1, AMPD3, OSER1, GVINP1, RPS25, RPS21, SOX30, UQCRQ, SLC35B1, RPS3A, FAM8A1, PSMA4, FNTA, ACTN2,
HOXC11, TMC5, MRPS10, TENM1, EIF3E, SCRG1, ERO1B, VNN2, INTS12, EOLA2-DT, GABRR2, FYB1, RNF13, ATP5F1E, SPCS3, NDUFB6, LINC00115, TMEM258, N4BP2L2, ASB7, FCGR3B, IL1A, CYP27B1, ODR4, SLC25A40,
CD160, IDS, CENPQ, PSMA3, RGS1, HAT1, MOXD1, IL1RAPL1, GMFG, KLRC3, NGLY1, ARPC2, GPN3, CDK1, ABCC9, SOD2, GRHPR, CLK4, CATSPERB, AQP2, TESMIN, GLRX, ACTL8, GRM5, BIRC2,
GCNT2, MRPL33, CHIA, SAR1B, NME8, SMC4, CTAGE1, BTN1A1, DDX1, KRT34, ARHGAP26, PIGH, VRK1, COX7A2, BLZF1, BLVRB, PRDM1, ADAM2, EIF1B, LMO2, CXCL3, REN, ANAPC13, SMG8, FAM162A,
HEXB, SELPLG, UNC5B, SPATA6L, UAP1, ACAN, NUCB2, DUT, FCGR2B, RPL34
